Slc9a3 KO mouse GSE10740 sample 522
Mus musculus, Enrichr library Gene Perturbations from GEO

Study: GSE10740
Set type: genes differentially expressed after knockdown, knockout, mutation or overexpression of the named gene
Resource: http://www.ncbi.nlm.nih.gov/geo/

Up-regulated or higher (331):
Chchd2, Gm13363, Abhd17c, Spint1, Atp5pd, Rnasel, Slc36a1, Prss30, Vdac2, Ppy, Cyp2d12, Cyp3a13, Fa2h, Mal, Pla2g2a, Rhoc, Pgk1, Clec2h, Cdhr2, H2ac18, Eeig2, Sdhb, Ces2b, Atp5mc3, Tgm3,
Msmo1, Ly6c1, Gna11, Cbr2, Net1, Prdx6, Cox6a1, Cyc1, Ctsz, S100a16, Cyp2d34, Slc20a1, Ndufa1, 2610528J11Rik, Id1, Mdh2, Dcxr, Tnni1, Casp14, Jchain, Pmaip1, Rdh9, Gapdh, Cox4i1, Ldha,
Gbp2b, Tff3, Aco2, Mapk13, Saa1, Ubald2, Hk2, Sgk2, Igha, Muc13, Glod5, Atp1a1, Tmem236, Atp5pb, Acox1, Atp5po, Smad4, Krt19, Sqor, Atp5mf, Coro2a, Dstn, Apoc2, Elf3, Nherf1,
Best2, Anxa3, Apoa1, S100a8, Casp7, Cds1, Ndufv2, Trp53inp1, Ggt1, Serpinb6a, Sgpp2, Dmbt1, Eps8, Gsta1, Gda, Igkv8-30, Cldn8, Myo1a, Tmprss2, Mt2, Ms4a8a, Sprr2a1, Heph, Prr15l, Ly6m,
Tax1bp1, Aldob, Reg3b, Slc6a8, Sqle, Sval1, Gna14, Arg2, Actb, Fdps, Tmem37, Cdhr5, Slpi, Cs, Cox5a, Mgat4a, Smpdl3a, Slc44a4, Sult1b1, Slc25a5, Calml4, Gsdmd, Cd9, Slc5a1, Slc26a2,
Cd177, Uqcrc1, Pyy, Hba-a2, Atp5f1a, Lgals6, Atp5f1d, Slc6a14, Ceacam10, H2-T23, Gprc5a, Slc13a2, Il18, Slc26a3, Rbp2, Ndufc1, Cycs, Cox7a1, Pgam1, Apobec1, AI747448, Emc2, Plet1, Ppa1, Fxyd4,
Sgk1, Chchd10, Tmem50b, Ces2c, Bnip3, Pla2g10, Cox7a2, Spink1, CLCA4, Ndufa6, Gm12481, Rnf128, Gm10221, Coxfa4l3, Atp5f1c, Wfdc2, Nfkbia, H2-Aa, Cyp2d26, Mt1, Hdhd3, Ifngr1, Igkj1, Selenop, Aldh1l1,
Lypd8, Mxd1, St6galnac6, Aqp8, Egln3, Fhl1, Tpi1, Acad11, Stom, B3galt5, Uqcrh, Naip1, Cox5b, Lgals4, Pfn1, Fos, Pde9a, Litaf, Atp5mc1, Cyp2d9, Cdh17, Baiap2l1, Insl5, Cideb, Tcim,
Upp1, Mpc1, Cox6b1, 2310079G19Rik, Atp1b1, Prr13, Ces2a, Pglyrp1, Ywhah, Mep1b, Cap1, B3gnt7, Fkbp5, Abcg2, Tmigd1, Tmem45b, Hsd11b2, Pls1, Ptp4a1, Tnip1, Serpinb1a, Cdkn1a, Cd14, Ifit1bl1, Insig1,
Ces2e, AW112010, Atp5mk, Alpi, Anpep, Got1, Tspan1, Npc2, Cox6c, Ca2, Plac8, Parp12, Atp12a, Cyp4b1, Scnn1g, Vil1, Adh1, Hoxb13, Cd38, Myl6, Fth1, Tfrc, Rhob, Trpm6, Cox8a,
Ckmt1, Creb3l3, Ndufa8, Cyp4f16, Cd2ap, Ndufs1, Eno1b, Slc7a9, Pgm1, Cd74, Irf1, Tesk2, Ca4, Cox7c, Uqcrfs1, Sar1b, Cystm1, Cyp2d10, Tax1bp3, Cwh43, Slc37a2, Ddit4, Ndufs8, Ccng2, Ndufb5,
Slc35g1, Slc40a1, Zfp36, Pkm, Psme1, Clrn3, Herpud1, Pdzk1ip1, Eif6, Clic5, Atp5f1b, Eps8l3, Pdk4, Uqcrc2, Pllp, Ly6a, Calm2, Pigr, Prss32, Gabarap, Myo15b, Ubd, Eps8l2, Tm4sf20, Psmb10,
Plgrkt, Gng12, Slc51b, Atp5pf, Gm16374, Ccl28, Ggh, 2010003K11Rik, Noct, Stx7, Mgst3, Eno3, Cldn3, Ndufb8, Sectm1b, Eif2s2, Hbb-b1, Ada, Adtrp, Saa2, Clcn2, Higd2a, C78339, Atp5mj, Plin2,
Cyp4f14, Slc25a3, Zg16, Slc25a20, Trim31, Arpc3

Down-regulated or lower (269):
1110038B12Rik, 1810065E05Rik, Abcb6, Agr2, Akr1b8, Akr1c19, Aldh1a1, Ang4, Apol9b, Appl2, Aqp4, Atp2a3, Atp2b1, Atp8b1, Bag1, Btg1, Ca1, Ccl6, Cd24a, Cdh1, Cela1, Ces1g, Cfl1, Cgref1, Clca1,
Clca4a, Cnbp, Creb3l1, Crip1, Csrp2, Ctsl, Cyp2c55, Cyp2c65, Cyp2s1, D17H6S56E-5, Dsp, Eef1a1, Eef1b2, Eef1g, Eef2, Efhd2, Eif3e, Eif3i, Eif5a, Elapor1, Emp1, Ero1a, Esrp1, Ethe1, Fabp2,
Fam3d, Fcgbp, Fgfbp1, Ftl1, Fxyd3, Galnt12, Galnt7, Glul, Gm10268, Gm10269, Gm10335, Gm10709, Gm1123, Gm11847, Gm12191, Gm12508, Gm13430, Gm16409, GM19420, Gm3150, Gm4076, Gm5805, Gm6402, Gm8225, Gpr15lg,
Gsdmc, Gsdmc2, Gsdmc4, Gstk1, Gstp1, Guca2a, Gvin5, H1f0, H2ac23, H2bc13, H2bc4, Hgfac, Hmgcs2, Hmgn1, Hnrnpa2b1, Hnrnpa3, Hpd, Hsp90ab1, Hspd1, Ifi27l2a, Ifi27l2b, Ifit1, Ifitm2, Irf7, Isg15,
Ivns1abp, Kcnk6, Klf4, Klk1, Krt18, Laptm4b, Lgals3, Lgals3bp, Lgals9, LOC100044627, LOC100048552, LOC100503055, LOC100503721, LOC100504949, LOC630855, Mat2a, Mgst2, Mier3, Morf4l1-ps1, Morf4l2, Mptx1, Muc17, Muc2, Myadm, Naca,
Ndufa13, Nupr1, Oas1a, Oasl2, Oat, Oaz1, Odc1, P4hb, Papss1, Pde2a, Pebp1, Pgrmc1, Phgr1, Ccn3, Ppib, Prdx1, Prom1, Prpsap1, Ptma, Pmp22, Rack1, Reg4, Rell1, Retnlb, Rnase4,
Rpl10, Rpl10a, Rpl11, Rpl13, Rpl13a, Rpl14, Rpl14-ps1, Rpl17, Rpl17-ps10, Rpl18, Rpl18a, Rpl19, Rpl21, Rpl22, Rpl22l1, Rpl23, Rpl23a, Rpl24, Rpl26, Rpl27, Rpl27a, Rpl28, Rpl3, Rpl31-ps12, Rpl31-ps17,
Rpl32, Rpl34, Rpl35, Rpl35a, Rpl36, Rpl36al, Rpl36a, Rpl37a, Rpl37rt, Rpl38, Rpl39-ps1, Rpl4, Rpl41, Rpl5, Rpl6, Rpl7, Rpl7a, Rpl8, Rpl9, Rplp0, Rplp1, Rplp2, Rpn1, Rpn2, Rps10, Rps11,
Rps12, Rps14, Rps15, Rps15a, Rps16-ps2, Rps17, Rps18, Rps18-ps6, Rps19, Rps2, Rps20, Rps21, Rps23, Rps24, Rps25, Rps26, Rps27a, Rps27rt, Rps28, Rps29, Rps3a1, Rps5, Rps6-ps4, Rps7, Rps8,
Rpsa, Rtraf, Scpep1, Sdc4, Selenbp1, Selenom, Serp1, Slc16a1, Slc30a4, Slc35a1, Slfn4, Smim14, Snrpe, Spdef, Spink4, Sptssb, Stard10, Sult1c2, Sycn, Syngr2, Taldo1, Tceal9, Tgoln1, Tgoln2, Tmsb10,
Tmsb4x, Tmt1a, Tmt1a2, Tmt1b, Tpm4, Tppp3, Tpt1, Trpm4, Tsc22d1, Tspan13, Tuba1b, Tuba4a, Txndc5, Uba52, Ugdh, Ugt1a10, Uqcrb, Ybx3
